Gene list: LJP005 SKBR3 24H-dasatinib-3.33
Species: Homo sapiens
Database: Enrichr library LINCS L1000 Chem Pert
Set type: genes differentially expressed after treatment with a drug or compound
Resource: https://clue.io/

Up-regulated or higher (41):
LAMP2 LPAR1 HPGD MXRA5 S100P ADIRF SCARB2 TRAF5 PHGDH C14orf132 AGR2 PRUNE2 MEIS1 FGFR4 TFF1 GPC4 ABLIM1 GAS1 TPD52 FGFR2 GALNT12 NEAT1 SPDEF CEACAM7 BASP1
SPATA20 SCD XBP1 LAMA3 DAPK1 PSAT1 WASHC4 CHGB MFAP3L ID2 HMGCS2 TCN1 DEPTOR SCGB1D2 MYO5C SPINK1

Down-regulated or lower (66):
HSPB1, TYMS, MLF1, DRC9, EGR3, ATP1B3, TUBB6, EIF5A, TFPI, GPRC5A, SLC16A3, MYOF, PSME2, APOBEC3B, FOSB, MIR22HG, MGP, NUSAP1, LYZ, CDH2, FOXG1, CCN2, SNRPE, PLAUR, CKLF,
FILIP1L, TGFBI, SLC39A14, RBM47, SLC43A3, IRF8, EZH2, HLA-DRA, PHLDA2, IER3, MMP9, SERPINB2, F2RL1, FXYD5, DHRS2, RELB, CLTB, TNFRSF12A, GLIPR1, TNPO1, EGR1, HLA-DQB1, MAP1B, TPM1, ID4,
HLA-DPA1, CCL2, PRKCD, FHL2, S100A11, CCN1, ATF3, CKS2, IGKV4-1, PTGS2, SERPINE1, RPS11, SMAD3, RAD23B, SERPINE2, HLA-DQA1
